# A-VN-1203-2004(H5N1)_Day4-10^3pfu_22074594_GSE33263

Organism: Homo sapiens
Source: Harmonizome dataset GEO Signatures of Differentially Expressed Genes for Viral Infections
Set type: virus perturbation
Association: gene-virus associations by differential expression of gene following viral infection
Measurement: gene expression by microarray

Increased expression (300):
TIMP2, PPY, LGMN, MARCHF8, OR7E47P, USP10, LTB4R, FRS2, RHEB, SMG7, NPM1P7, ARL6, ATP5MC3, DYSF, LOC728323, TLX1, PRPF38A, TP53I3, FAP, COL8A1, NAT8B, VSIG10, FAM131C, BTC, EOMES,
TRPM1, LOC283861, NOX3, CALHM4, MRPS17, B4GALT5, SPSB1, EIF1AY, MYO15A, ADAMTS12, EPB41L5, LOC644656, SPRR3, CPSF4, ZNF467, CDV3, PREP, TMEM25, ADCYAP1, BTBD17, STK3, IL6, LRRC17, ATOH7, CEP97,
GNB4, FUT3, CCDC125, OR1D4, TMEM44, ZNF112, MYO6, GP6, CSDC2, CKAP4, ALPL, ERMN, MRPL41, RBM43, STK25, REN, AREG, KAT14, AACS, MYO1G, P4HA2, WNT8B, MED18, BTN2A2, RFLNA,
LINC00328, ISG20L2, CD55, HNRNPA3P1, ZNF853, SEMA4C, TPR, ACVR1C, METTL14, ACO1, FGF23, CPNE7, TRIAP1, NXPH4, CD180, GDAP1, DTX4, C1orf167, PDE7B, PTGES3, MGC16275, TBC1D27P, PLIN3, PPP1R15B, MAD2L1,
CDY2A, GLRA4, LGALS4, KCNN4, SLC35B3, CRHR2, IMPG2, ADGRE4P, C9orf78, SNX25, MICAL3, LOC388820, PAX4, GLIPR1L1, GFPT2, ANAPC13, P4HA3, KAT6A, NAIF1, MARCHF9, AFF4, RASL10B, SPMIP5, OR2B6, DMRT2,
SMPD1, PRIM1, RCAN1, RSAD2, C2orf66, MRM2, KIF5A, ZGPAT, LOC727944, DKFZP547J0410, IFITM2, PXMP2, TACC2, LTBR, KANSL2, PTGIS, LRP1B, CYP3A5, DLGAP1, ADAMTS20, DDA1, FAM95B1, DMRTA1, RFC1, NFAM1,
C8orf33, TIMP4, SLC35F1, C5orf58, CCDC40, LINC00623, FSAF1, CHST3, RHOJ, VCX2, PRKCQ, HAPLN1, CCL20, CMTM2, HCST, PTPRR, DIO2, NKTR, ZFP3, LOX, TMEM132A, CCDC9B, EPHX2, ZNF598, ZHX2,
OMA1, DENND1B, MATN3, S100P, GLS, C19orf47, MARCHF10, MRPS25, LOC389033, LHX8, GRIN3B, PTTG1IP, CPLANE2, FGF14, LTBP4, ALX4, PDP2, PPP1R13B, SLC16A14, DALRD3, ARMCX2, GGPS1, HSPBAP1, TAFA5, PATL1,
PDE12, PLCL2, ARSI, CD80, ZNF532, CYP27A1, CRISP2, KRT7, MTRF1L, PEX5, SNAI3, SLFN12L, PAPSS1, SLC25A22, GRID2, SERPINI2, CCT8, ATRX, SLURP1, NEGR1, UFC1, CNNM1, MOB3A, CCDC148-AS1, STC2,
ABCB7, MSTO1, EVPL, PDCL2, STMN1, RWDD1, LOC100288181, SLAMF7, LHX2, DCUN1D3, ITIH6, SLAMF6, OR7G2, NXPH1, DIO3, CLVS1, CA6, BCAM, ACAA1, MITD1, RRAGD, OTUD3, SNRK, PCYT1B, CTPS2,
MTM1, CIAO2A, LOXL1, G6PC2, BCAR1, KIAA1586, TMEM60, FHIP1A, DEFB125, ZDHHC6, ARHGEF10, PLPP5, ARHGEF40, MYCBP, SLC10A7, ZNF440, SLC29A2, LHFPL6, CNNM4, PTPRN2, UBA2, TCIRG1, RNF180, PRELID3B, FAM151A,
RAI14, IFT43, LPAR3, ITIH1, DCN, SLC26A2, TOE1, MRPL39, PROM2, TP53TG3, ST6GALNAC1, MRPL27, GNG12, ANKRD13C, PRPF4, CCN1, CBFB, AHR, PGLYRP1, ICAM5, SUV39H2, TULP4, SERPINB2, TMEM38A, CDC42SE1

Decreased expression (300):
ANKRD40, GPR132, SPTA1, TLE2, SNHG5, MACF1, MYL11, SLC25A34, DRD5, ZNF627, GNE, SIDT2, ARHGEF5, RIMBP2, GLDN, CACNB1, METTL3, LOC100133091, TRNAU1AP, ZKSCAN4, TAS2R16, NPBWR2, AFG2B, PCM1, GTF2IRD2,
HCFC1R1, MYO18B, C14orf93, LIN7A, LOC100653086, ZNHIT2, CXCR2, SLC9A3-OT1, NFE2L2, ITGAD, CCDC106, NDST3, DLAT, KIRREL3, NAXD, MMAB, GPR155, SSH1, MYO5B, HSP90AB3P, LZIC, SLC3A2, NFIL3, CPNE4, NMBR,
FOXR2, RPP38, IL25, C1orf226, CTSH, DOCK6, CD276, KIF2B, RASGEF1B, NLGN4Y, CCDC87, ALDH1L2, ANAPC11, TASP1, CD6, OR7C2, HOXB2, CYC1, RAB38, SLIRP-OT1, RUSC2, STARD8, MORN2, CALR, CFAP126,
ALAS2, EPPIN, FKBP7, SULT1A3, SLC1A7, TRIP6, SAR1B, SEMA6C, TEKT3, FRMPD1, CCDC120, C2CD3, MARCO, RFC3, CHD2, PUS7, DKK3, RHOF, CAPZA1, TXLNB, PPP3CA, PPP3R2, CLEC2L, CEP164, OST4,
DNAH3, ZMAT1, LXN, EMILIN2, ARHGEF9, RHOC, ABHD1, NUDT12, B4GALT7, FSHR, PLN, OR4K1, PAH, PCDHGA9, RARS2, ZC3H7A, ANKRD13D, CENPK, SSR2, ANP32B, WSB1, C9orf152, SERINC4, DNM1P35, NIBAN1,
NAGA, ASTN1, FHDC1, FNIP1, WDR46, TBC1D30, MMP24, GFRA3, RPLP1, HTR3C, ROMO1, ZDHHC24, ZNF644, SLC12A7, ZNF726, MBD2, BLTP3A, ALKBH6, IFNA2, PHACTR2, ST3GAL2, MYBBP1A, CRIP2, ZNF618, MYO1B,
GLT8D1, CCP110, C1QTNF9B, LINC00115, TDRD12, CHMP7, TRIM27, PLCD1, SULT2B1, ZSCAN4, TENM3, PSCA, INMT, ACVR1B, ADAMTSL4, PF4, CCL4, ZNF506, THBS3, NRXN2, MAN2C1, LOC728147, DMAC2L, ADAMTSL3, KNL1,
TRMT10A, AGTR2, TMEM250, MYO5C, PAPSS2, PPP2R2C, CACNA1I, KMO, FGF3, KCTD14, MIR23AHG, CRIP3, ELL3, XKR6, KLC4, SPINK7, FHIT, SLC50A1, KCTD2, DNER, OPN1LW, IPO11, DPM3, ASB1, SNX17,
RNF115, BOLA3, SLITRK6, SAMD4B, NKX6-2, DIXDC1, DDX47, DSG2, SLC4A5, CHORDC1, TRAK1, LRRC26, PEA15, ITGA1, MUC19, PRKAG2, CYB561D2, SLC46A3, EPB41L4A, MCF2L-AS1, CFAP57, POLR3G, ILK, SCML2, NKX2-4,
WNT2B, PGK2, MMP13, TFDP2, BTBD3, LYPD5, SGCZ, SPDEF, MGC70870, EN1, NXT2, KIF14, ABHD14B, KCNS3, MRPL12, NOS1AP, BCORP1, RSPH9, FHIP2B, RARB, HMGB3P1, CNEP1R1, DHX8, KLHL21, FMC1,
PRR3, CDC34, RRN3P3, ISG15, B3GNT9, TBC1D19, TRIM50, NEO1, LINC00307, C8B, UBR5, RBBP8, BBOF1, TMEM185B, MYEF2, PPOX, ARMCX1, MS4A8, CCT8L2, AMH, EDAR, GCK, MX2, SPRING1, UBE2R2,
BTBD6, GPR33, NIPAL2, MTHFD1, ACMSD, CSHL1, SLC25A30, AKAP14, FLJ12120, EHBP1, YARS1, OTC, NR4A1, IL36RN, SMARCC2, SPTAN1, PAK5, HEATR6, LOC100147773, HPS6, CLEC14A, KATNAL2, LMBR1L, CDKN1C, ASF1B

Study: GSE33263
Link: http://www.ncbi.nlm.nih.gov/geo/query/acc.cgi?acc=GSE33263
